# Clofibrate-130 mg/kg in Corn Oil-Rat-Liver-1d

Organism: Rattus norvegicus
Source: Enrichr library DrugMatrix
Set type: genes differentially expressed in rat or human cells and tissues after a compound
Resource: https://ntp.niehs.nih.gov/drugmatrix/

Up-regulated or higher (315):
Abat, Acaa1b, Acaa2, Acadl, Acadm, Acads, Acadvl, Acat1, Acox2, Acsl4, Adh1c, Adhfe1, Adi1, Adora1, Adra2b, Adtrp, Aif1, Aifm1, Aig1, Akr1c3, Anapc2, Anapc5, Anp32a, Apoc1, Apoo,
Arl8b, As3mt, Asic3, Asxl1, Atp5f1a, Atp5f1c, Atp5mc3, Atp5mf, Atp5pb, Atp5po, B3GNT1, B3gnt7, Bcap31, Bex3, Bkgd, Bud31, C5h1orf50, Ca3, Ca5a, Calm2, Canx, Capn15, Ccdc126, Ccdc86, Ccl6,
Ccng1, Ccs, Ccz1, Cd14, Cdh17, Cdip1, Cdo1, Cdv3l1, Cela1, Cept1, CES5, Cfap126, Cfap20, Chchd3, Churc1, Cidea, Cisd1, Clpx, Comt, Cops2, Cops4, Cops6, Coq3, Coq7, Cox14,
Cox7b, Cr1l, Crot, Ctsl, Cuta, Cxhxorf38, Cyb5a, Cyp2a2, Cyp2c6, Cyp2e1, Cyp2j3, Cyp3a23-3a1, Dapk1, Ddc, Ddx24, Decr1, Dnajb9, Dnajc15, Dnpep, Dpys, Dram2, Dus1l, Echdc2, Egfr, Ehhadh,
Eif2s1, Eif3h, Enpp2, Erlin1, Esd, F10, Faap24, Fabp1, Fabp7, Fads2, Fahd2a, Fam98a, Fbxw5, Fcna, Fem1b, Fetub, Fh, Fmc1, Fmo3, Fndc3a, Fth1, Gbe1, Gchfr, Ghdc, Gk,
Glod5, Glyatl2, Gnmt, Grhpr, Gspt1, Gtf2h5, Hacl1, Hadh, Hadhb, Hao2, Havcr1, Hmga2, Hmgn1, Hnrnpm, Hrg, Hsbp1, Hsd17b10, HSD3B, Hspe1, Ibsp, Icam1, Immt, Isca2, Itpa, Katnbl1,
Pnp, Lage3, Lamtor2, Lamtor4, Ldha, Lias, LOC679725, Lrba, Lrpprc, Luc7l2, Lyplal1, Macrod1, Manf, Map2k5, Mcee, Mgmt, Mgst1, Mif, Mpnd, Mrpl11, Mrpl15, Mrpl16, Mrpl17, Mrpl30, Mrpl41,
Mrps16, Mrps24, Mrps30, Mrps33, Mrps5, Mrps7, Mtarc2, Mterf4, Myd88, Naxe, Ndfip1, Ndufa10l1, Ndufa3, Ndufa5, Ndufb11, Ndufb5, Ndufb7, Ndufb8, Ndufs7, Ndufv2, Nedd4, Nit2, Nme2, Nme3, Nnt,
Nob1, Nradd, Nrep, Nsa2, Orm1, Osbpl9, Pah, Papss1, Park7, Pbld1, Perp, Pfkfb1, Pgap6, Pgcka1, Pkdcc, Pld2, Plekhb1, Pmpca, Pold4, Polr2i, Ppdpf, Ppie, Prdx1, Psma2, Psma4,
Psma5, Psma6, Psmb3, Psmb7, Psme2, Ptgr1, Pxmp2, Pyroxd2, Qprt, Rai14, Rarres2, Rbbp7, Rbm25l1, Rbm8a, Reep6, Retsat, RGD1309362, RGD1561181, RGD1564906, RGD1565157, RGD1565889, Rnase4, Rnf130, Rpl32, Rps11,
Rps15, Rps17, Rps19, Rps20, Rps8, Rrp7a, Rsl1d1, Samm50, Sdc2, Sdf4, Sdhb, Sdhd, Sec11a, Sec23b, Selenoh, Serpini2, Shmt2, Slc25a33, Slc38a4, Slc7a12, Snrpel1, Snx5, Sod1, Spcs3, Spic,
Spon2, Srek1ip1, Srsf11, St3gal6, Stac3, Stap2, Stt3b, Sult1b1, Sult1e1, Tacr1, Thnsl2, Timm13, Tln2, Tmem14c, Tmem218, Tmt1a, Tpd52l2, Tpt1, Trap1, Trim27, Trnt1, Txn1, Ugdh, Upb1, Uqcrc2,
Uqcrh, Urah, Urod, Use1, Usp18, Vdac2, Vdac3, Vnn1, Vps33b, Vps51, Vrk3, Washc3, Yipf1, Yrdc, Zfand6

Down-regulated or lower (285):
Abcb11, Abcb6, Abcc6, Abcf2, Abhd14b, Abi1, Acad8, Acsl1, Acta2, Adamts1, Adipor2, Agpat2, Agt, Agxt2, Ahcy, Akr1c14, Akr1d1, Akr7a3, Alb, Aldh3a2, Amacr, Ang, Aox1, Apcs, Apoa1,
Apoa2, Apoa5, Apoe, Arf5, Asgr1, Asgr2, Aspg, Tat, Atp5mc1, Atp5mc2, Atp6v0b, Azgp1, Baat, Bach1, Bsg, C17h6orf62-ps1, C1qa, C1qb, C1s, C3, C4bpa, C4bpb, C5l1, C9, Carhsp1,
Cavin3, Cbs, Ccdc47, Cd36, Cd63, Cd74, Cdc50a, Cdh1, Cfi, Cideb, Cmpk1, Cpb2, Creg1, Csad, Csrp1, Ctdsp1, Cth, Ctsc, Cxcl12, Cxxc5, Cycs, Cyp1a2, Cyp2c11, Cyp2c22, Cyp3a18,
Cyp4f6, Cyp51, Cyp7a1, Depp1, Dgat2, Dio1, Dnajc3, Dpyd, Dynlt3, Ebp, Ece1, Echs1, Eef2, Ei24, Eif4g2, Eif5, Ephx1, Ephx2, Erp29, F5, Fads1, Fasn, Fbxo7, Fbxo9, Fdft1,
Fgb, Fmo5, G0s2, G6pc1, Gadd45a, Gc, Gck, Gckr, Gclc, Gdi2, Glul, Gnb1, Gsr, Gsta2, Gstm1, Gsta3, Gstt3, H1f0, Hal, Hand1, Hhex, Hmgcr, Hmgcs1, Hp, Hpn, Hprt1,
Hsd17b6, Hspa5, Hspb8, Htra1, Idi1, Insig2, Isyna1, Itih3, Itih4, Klkb1, Kynu, Lactb2, Lamp1, Lamtor1, Lcat, Ldhal1, LOC100125365, LOC100910973, LOC120102456, LOC302085, LOC685548, Lrp1, Ltbp4, Mal2, Maob,
Me1, Mfsd2a, Mgat4b, Mpc1, Mrps12, Msmo1, Mst1, Mtarc1, Mtor, Mtpn, Mvd, Napa, Nlgn2, Npc2, Nqo1, Nr0b2, Nr1h3, Nr1h4, Nrbp2, Nsdhl, Nsun2, Osgin1, P4hb, Pabir1, Pccb,
Pck1, Pdia3, Pdia4, Pdia5, Pdlim1, Pecr, Pemt, Pex5, Pgam1, Pgk1, Pgrmc1, Phb2, Phlda3, Pigr, Plg, Plk2, Pmvk, Pnrc1, Popdc2, Ppa1, Ppp2ca, Ppp2r1b, Proc, Prodh2, Prph,
Psma1, Psmb10, Psmd2, Psmd3, Pts, Pxmp4, Rack1, Raly, Rdh11, Rdh5, Rida, Rmnd5a, Rpl10, Rpl12, Rpl29, Rpl39, Rpl6, Rps3a, Rpsa, RT1-Da, Sar1b, Sc5d, Scarb1, Scp2, Sdf2l1,
Sec22b, Secisbp2l, Selenof, Selenop, Selenow, Serp1, Serpina11, Serpina3c, Serpina3m, Serpina3n, Serpind1, Serping1, Sert1, Sigmar1, Slc10a1, Slc16a1, Slc22a1, Slc22a18, Slc25a25, Slc25a30, Slc38a2, Slc38a3, Slc6a13, Slco2b1, Slpi,
Smad5, Smim14, Smpd1, Snrnp25, Snw1, Snx3, Spp2, Srd5a1, Srsf5, Sult2a1, Sumo3, Swi5, Tars1, Timm21, Tm4sf4, Tmbim6, Tmed2, Tmed7, Tmem176a, Tmem97, Tmub1, Trir, Tsku, Tst, Txndc15,
Ubl3, Ubqln1, UGT1A6, Ugt2b15, Uso1, Vkorc1, Vmp1, Vtn, Wbp2
